Gene set: CPC006 PC3 6H-chr 2797-80.0
Species: Homo sapiens
Database: Enrichr library LINCS L1000 Chem Pert
Set type: genes differentially expressed after treatment with a drug or compound
Resource: https://clue.io/

Up-regulated or higher (79):
- ABCA1 (ATP binding cassette subfamily A member 1)
- ABCC3 (ATP binding cassette subfamily C member 3)
- ADCY2 (adenylate cyclase 2)
- ADH5 (alcohol dehydrogenase 5 (class III), chi polypeptide)
- ADRA1A (adrenoceptor alpha 1A)
- ALDH18A1 (aldehyde dehydrogenase 18 family member A1)
- AMDHD2 (amidohydrolase domain containing 2)
- ANP32A (acidic nuclear phosphoprotein 32 family member A)
- APOE (apolipoprotein E)
- AQP1 (aquaporin 1 (Colton blood group))
- ARID5A (AT-rich interaction domain 5A)
- ARL6IP1 (ARL6 interacting reticulophagy regulator 1)
- ASRGL1 (asparaginase and isoaspartyl peptidase 1)
- ASXL2 (ASXL transcriptional regulator 2)
- ATF1 (activating transcription factor 1)
- ATP1A1 (ATPase Na+/K+ transporting subunit alpha 1)
- BCKDK (branched chain keto acid dehydrogenase kinase)
- BCL10 (BCL10 immune signaling adaptor)
- BCR (BCR activator of RhoGEF and GTPase)
- BICD2 (BICD cargo adaptor 2)
- C2CD5 (C2 calcium dependent domain containing 5)
- CCR9 (C-C motif chemokine receptor 9)
- CDH3 (cadherin 3)
- CDHR1 (cadherin related family member 1)
- CEP76 (centrosomal protein 76)
- CLDN7 (claudin 7)
- COL8A2 (collagen type VIII alpha 2 chain)
- CPD (carboxypeptidase D)
- CROCC (ciliary rootlet coiled-coil, rootletin)
- CTNNAL1 (catenin alpha like 1)
- CYP2W1 (cytochrome P450 family 2 subfamily W member 1)
- DCAF10 (DDB1 and CUL4 associated factor 10)
- DOCK6 (dedicator of cytokinesis 6)
- DYNLT3 (dynein light chain Tctex-type 3)
- ECD (ecdysoneless cell cycle regulator)
- EHD1 (EH domain containing 1)
- EMC7 (ER membrane protein complex subunit 7)
- ERLIN1 (ER lipid raft associated 1)
- ESR1 (estrogen receptor 1)
- FAM149B1 (family with sequence similarity 149 member B1)
- FZD3 (frizzled class receptor 3)
- GABRB3 (gamma-aminobutyric acid type A receptor subunit beta3)
- GAS2 (growth arrest specific 2)
- GDI2 (GDP dissociation inhibitor 2)
- GMFB (glia maturation factor beta)
- GRID2 (glutamate ionotropic receptor delta type subunit 2)
- HCRT (hypocretin neuropeptide precursor)
- HNF4G (hepatocyte nuclear factor 4 gamma)
- HNRNPH3 (heterogeneous nuclear ribonucleoprotein H3)
- HNRNPM (heterogeneous nuclear ribonucleoprotein M)
- IL13RA1 (interleukin 13 receptor subunit alpha 1)
- IL16 (interleukin 16)
- ING1 (inhibitor of growth family member 1)
- JPT2 (Jupiter microtubule associated homolog 2)
- JUN (Jun proto-oncogene, AP-1 transcription factor subunit)
- KRIT1 (KRIT1 ankyrin repeat containing)
- LOXL1 (lysyl oxidase like 1)
- MAIP1 (matrix AAA peptidase interacting protein 1)
- MNAT1 (MNAT1 component of CDK activating kinase)
- NOS3 (nitric oxide synthase 3)
- NOTCH1 (notch receptor 1)
- OGT (O-linked N-acetylglucosamine (GlcNAc) transferase)
- OR2B2 (olfactory receptor family 2 subfamily B member 2)
- PAX4 (paired box 4)
- PHKB (phosphorylase kinase regulatory subunit beta)
- PLCE1 (phospholipase C epsilon 1)
- PTK2B (protein tyrosine kinase 2 beta)
- RBM15B (RNA binding motif protein 15B)
- RNGTT (RNA guanylyltransferase and 5'-phosphatase)
- SFN (stratifin)
- SMNDC1 (survival motor neuron domain containing 1)
- SNCA (synuclein alpha)
- TAF1D (TATA-box binding protein associated factor, RNA polymerase I subunit D)
- TBC1D1 (TBC1 domain family member 1)
- TRAPPC3 (trafficking protein particle complex subunit 3)
- TRIM13 (tripartite motif containing 13)
- UBQLN2 (ubiquilin 2)
- UNC93B1 (unc-93B1 regulator of TLR signaling)
- ZNF512B (zinc finger protein 512B)

Down-regulated or lower (47):
- ZSCAN2 (zinc finger and SCAN domain containing 2)
- DENR (density regulated re-initiation and release factor)
- PHGDH (phosphoglycerate dehydrogenase)
- IL1R1 (interleukin 1 receptor type 1)
- ZSCAN18 (zinc finger and SCAN domain containing 18)
- OPLAH (5-oxoprolinase, ATP-hydrolysing)
- SEC61A2 (SEC61 translocon subunit alpha 2)
- CBX8 (chromobox 8)
- RECK (reversion inducing cysteine rich protein with kazal motifs)
- API5 (apoptosis inhibitor 5)
- APIP (APAF1 interacting protein)
- DHRS2 (dehydrogenase/reductase 2)
- STK10 (serine/threonine kinase 10)
- ALPL (alkaline phosphatase, biomineralization associated)
- MAPKAPK2 (MAPK activated protein kinase 2)
- CGREF1 (cell growth regulator with EF-hand domain 1)
- ZDHHC6 (zDHHC palmitoyltransferase 6)
- AKR1A1 (aldo-keto reductase family 1 member A1)
- ERN1 (endoplasmic reticulum to nucleus signaling 1)
- EPHB1 (EPH receptor B1)
- TUBB6 (tubulin beta 6 class V)
- SNTB2 (syntrophin beta 2)
- COPS7B (COP9 signalosome subunit 7B)
- SERPINA6 (serpin family A member 6)
- ARL3 (ARF like GTPase 3)
- FAT1 (FAT atypical cadherin 1)
- TEX41 (testis expressed 41)
- COPZ1 (coat protein complex I subunit zeta 1)
- SYNRG (synergin gamma)
- NTRK2 (neurotrophic receptor tyrosine kinase 2)
- AOAH (acyloxyacyl hydrolase)
- EPCAM (epithelial cell adhesion molecule)
- ACAA2 (acetyl-CoA acyltransferase 2)
- CDC42 (cell division cycle 42)
- ADAM17 (ADAM metallopeptidase domain 17)
- BBS7 (Bardet-Biedl syndrome 7)
- CLN3 (CLN3 lysosomal/endosomal transmembrane protein, battenin)
- CEP170 (centrosomal protein 170)
- ITIH4 (inter-alpha-trypsin inhibitor heavy chain 4)
- AKIRIN2-AS1
- QTGAL (queuosine-tRNA galactosyltransferase)
- KIF14 (kinesin family member 14)
- CTSE (cathepsin E)
- NUS1P3 (NUS1 pseudogene 3)
- INHBE (inhibin subunit beta E)
- PGRMC1 (progesterone receptor membrane component 1)
- ASGR1 (asialoglycoprotein receptor 1)
